Set: BRD-A19037878_trichostatin A_SKMEL28_6.0_h_10.0_um
Species: Homo sapiens
Database: Harmonizome dataset LINCS L1000 CMAP Signatures of Differentially Expressed Genes for Small Molecules
Set type: small molecule perturbation
Association: gene-small molecule associations by differential expression of gene following small molecule perturbation
Measurement: gene expression by L1000 assay

Increased expression (99):
1060P11.3 ACTG2 ADAM9 AGT ALOX5AP AMIGO2 ANOS1 ARHGAP29 C1QA C1QB CAMK2N1 CAP2 CCL4 CD86 CDKN1A CHST15 CITED2 CLEC2B COL8A2 COLEC12 CP CPE CSRP1 CST6 CXCL10
DEPP1 DES DKK3 DNAJB1 EEF1A2 EFNB2 EGR1 EPAS1 EXT1 EZR FBLN1 FGFR1 FGG FHL1 FOS GADD45B GJA1 GLRX GSDMB HBB HLA-DQA1 HSPA1A HSPA6 ICAM1 IER5
IFI27 IFITM1 IGFBP5 IL17RB IL32 ISG15 ITGA3 ITGA8 ITM2A KRT18 KRT8 LDOC1 LGALS4 LIMCH1 LYZ MAOA MAP3K7CL MMP7 MN1 MX1 MYBL1 MYRF NEB NHERF1 NLRP2
PALLD PAPSS2 PDLIM3 PEG10 PLAU PLEKHM1 PPP1R3C PTGER4 RAB11FIP1 RARRES2 RGCC RGS16 RNF128 SERPINA1 SERPINB9 SHB SLC38A1 SOX9 ST6GALNAC5 SULF1 TFPI2 TNFRSF21 TPM2 TUFT1

Decreased expression (84):
AP1S2 APOD APOLD1 AQP3 ARPC1B BACE2 BAZ1A BDH1 CAPN3 CBR3 CCNA2 CCND1 CDK2AP1 CDK5R1 CDKN1B CHL1 CNPY3 CXCL8 DARS1 DCLK1 DUSP3 DUSP4 EDNRB EMP3 FCMR
GABPB1 GOLGA8A GOLT1B GPM6B GRB14 GSTO1 H1-0 HAS2 HMG20B HOXC6 INTS3 KEAP1 KRT14 MBP MLANA MLPH MYC NETO2 NFKBIA NRN1 PDLIM4 PFKP PIK3R3 PIR PLK1
PLP1 PMEL PPP2R3C PTMA RAD23B RCAN1 RCN1 ROPN1B RPL37A RPS11 S100B SELL SFRP1 SLC19A2 SLC39A6 SLC43A3 SLC7A1 SNAI2 SORD SPRY2 SRPX SRSF6 STAT6 TCN1 TGFBR2
TIMM13 TLK1 TMED3 TNC TRIM2 TYR UBE2C UBE2E3 UBE2S
